orlistat-6420
Homo sapiens, Enrichr library Old CMAP

Set type: genes differentially expressed after treatment with a drug or compound
Resource: http://www.broadinstitute.org/cmap/

Up-regulated or higher (100):
- MARCHF3
- ADCY6 (adenylate cyclase 6)
- ADPRM (ADP-ribose/CDP-alcohol diphosphatase, manganese dependent)
- ADRA1D (adrenoceptor alpha 1D)
- AKAP9 (A-kinase anchoring protein 9)
- ALG12 (ALG12 alpha-1,6-mannosyltransferase)
- APC (APC regulator of Wnt signaling pathway)
- APOL2 (apolipoprotein L2)
- APOL6 (apolipoprotein L6)
- ARHGEF12 (Rho guanine nucleotide exchange factor 12)
- ARIH2 (ariadne RBR E3 ubiquitin protein ligase 2)
- ASH1L (ASH1 like histone lysine methyltransferase)
- ATAD2B (ATPase family AAA domain containing 2B)
- ATP8B1 (ATPase phospholipid transporting 8B1)
- BAHCC1 (BAH domain and coiled-coil containing 1)
- BAIAP2 (BAR/IMD domain containing adaptor protein 2)
- BEX1 (brain expressed X-linked 1)
- BICC1 (BicC family RNA binding protein 1)
- CADM1 (cell adhesion molecule 1)
- CALD1 (caldesmon 1)
- CARD8 (caspase recruitment domain family member 8)
- CD200 (CD200 molecule)
- CDC42 (cell division cycle 42)
- CDH2 (cadherin 2)
- CDK13 (cyclin dependent kinase 13)
- CEP164 (centrosomal protein 164)
- CISH (cytokine inducible SH2 containing protein)
- CNOT4 (CCR4-NOT transcription complex subunit 4)
- CRYBG2 (crystallin beta-gamma domain containing 2)
- DGKE (diacylglycerol kinase epsilon)
- FABP4 (fatty acid binding protein 4)
- FBXW12 (F-box and WD repeat domain containing 12)
- FERMT2 (FERM domain containing kindlin 2)
- FGF5 (fibroblast growth factor 5)
- FLCN (folliculin)
- FZR1 (fizzy and cell division cycle 20 related 1)
- GGA2 (golgi associated, gamma adaptin ear containing, ARF binding protein 2)
- GIT1 (GIT ArfGAP 1)
- GLYR1 (glyoxylate reductase 1 homolog)
- GOSR2 (golgi SNAP receptor complex member 2)
- GPM6B (glycoprotein M6B)
- H2AC11 (H2A clustered histone 11)
- IGF2BP3 (insulin like growth factor 2 mRNA binding protein 3)
- INSIG1 (insulin induced gene 1)
- ITIH2 (inter-alpha-trypsin inhibitor heavy chain 2)
- KCNH2 (potassium voltage-gated channel subfamily H member 2)
- KCNMA1 (potassium calcium-activated channel subfamily M alpha 1)
- KCTD20 (potassium channel tetramerization domain containing 20)
- LCMT2 (leucine carboxyl methyltransferase 2)
- MAP2K3 (mitogen-activated protein kinase kinase 3)
- MARS1 (methionyl-tRNA synthetase 1)
- MAU2 (MAU2 sister chromatid cohesion factor)
- MBL2 (mannose binding lectin 2)
- MCMBP (minichromosome maintenance complex binding protein)
- MFSD6 (major facilitator superfamily domain containing 6)
- MIA2 (MIA SH3 domain ER export factor 2)
- MPPE1 (metallophosphoesterase 1)
- MTUS1 (microtubule associated scaffold protein 1)
- MX1 (MX dynamin like GTPase 1)
- NAA80 (N-alpha-acetyltransferase 80, NatH catalytic subunit)
- NADK (NAD kinase)
- NDUFAF7 (NADH:ubiquinone oxidoreductase complex assembly factor 7)
- NEAT1 (nuclear paraspeckle assembly transcript 1)
- NGDN (neuroguidin)
- NPIPB3 (nuclear pore complex interacting protein family member B3)
- NRG1 (neuregulin 1)
- NRP1 (neuropilin 1)
- PBX2 (PBX homeobox 2)
- PIP5K1A (phosphatidylinositol-4-phosphate 5-kinase type 1 alpha)
- POMT2 (protein O-mannosyltransferase 2)
- RAB27B (RAB27B, member RAS oncogene family)
- RANGAP1 (Ran GTPase activating protein 1)
- RECQL5 (RecQ like helicase 5)
- RPA4 (replication protein A4)
- RPL10 (ribosomal protein L10)
- RRBP1 (ribosome binding protein 1)
- SAPCD1 (suppressor APC domain containing 1)
- SCN11A (sodium voltage-gated channel alpha subunit 11)
- SCN3A (sodium voltage-gated channel alpha subunit 3)
- SH3GL3 (SH3 domain containing GRB2 like 3, endophilin A3)
- SIGLEC6 (sialic acid binding Ig like lectin 6)
- SNRK (SNF related kinase)
- STS (steroid sulfatase)
- TMC6 (transmembrane channel like 6)
- TMEM254 (transmembrane protein 254)
- TMEM259 (transmembrane protein 259)
- TMEM53 (transmembrane protein 53)
- UROD (uroporphyrinogen decarboxylase)
- VDAC3 (voltage dependent anion channel 3)
- VWA8 (von Willebrand factor A domain containing 8)
- ZBTB1 (zinc finger and BTB domain containing 1)
- ZBTB20 (zinc finger and BTB domain containing 20)
- ZC3H12A (zinc finger CCCH-type containing 12A)
- ZNF160 (zinc finger protein 160)
- ZNF292 (zinc finger protein 292)
- ZNF37BP (zinc finger protein 37B, pseudogene)
- ZNF444 (zinc finger protein 444)
- ZNF606 (zinc finger protein 606)
- ZNF702P (zinc finger protein 702, pseudogene)
- ZNF721 (zinc finger protein 721)

Down-regulated or lower (100):
- ACTR8 (actin related protein 8)
- ACVR2B (activin A receptor type 2B)
- AHDC1 (AT-hook DNA binding motif containing 1)
- AHSP (alpha hemoglobin stabilizing protein)
- ANKRD1 (ankyrin repeat domain 1)
- APBB3 (amyloid beta precursor protein binding family B member 3)
- C3 (complement C3)
- C3AR1 (complement C3a receptor 1)
- C6orf47 (chromosome 6 open reading frame 47)
- CCNP (cyclin P)
- CDK5RAP2 (CDK5 regulatory subunit associated protein 2)
- CHAT (choline O-acetyltransferase)
- CLSTN3 (calsyntenin 3)
- CORO1A (coronin 1A)
- CPLANE1 (ciliogenesis and planar polarity effector complex subunit 1)
- CRABP1 (cellular retinoic acid binding protein 1)
- CREB5 (cAMP responsive element binding protein 5)
- CSGALNACT1 (chondroitin sulfate N-acetylgalactosaminyltransferase 1)
- DNAH17 (dynein axonemal heavy chain 17)
- DPF3 (double PHD fingers 3)
- EEF2KMT (eukaryotic elongation factor 2 lysine methyltransferase)
- EGF (epidermal growth factor)
- FOXC1 (forkhead box C1)
- FRMD1 (FERM domain containing 1)
- FUT1 (fucosyltransferase 1 (H blood group))
- GALNT6 (polypeptide N-acetylgalactosaminyltransferase 6)
- GBP2 (guanylate binding protein 2)
- H1-3 (H1.3 linker histone, cluster member)
- H1-4 (H1.4 linker histone, cluster member)
- H2AC14 (H2A clustered histone 14)
- HOXA6 (homeobox A6)
- HOXB2 (homeobox B2)
- HPS6 (HPS6 biogenesis of lysosomal organelles complex 2 subunit 3)
- IFIT2 (interferon induced protein with tetratricopeptide repeats 2)
- KIRREL1 (kirre like nephrin family adhesion molecule 1)
- LGALS9 (galectin 9)
- LIFR (LIF receptor subunit alpha)
- LOC100289420
- LOC729164
- LRRC75B (leucine rich repeat containing 75B)
- LTC4S (leukotriene C4 synthase)
- MED31 (mediator complex subunit 31)
- MELTF (melanotransferrin)
- MPHOSPH10 (M-phase phosphoprotein 10)
- MRAS (muscle RAS oncogene homolog)
- MRPL52 (mitochondrial ribosomal protein L52)
- MT1HL1 (metallothionein 1H like 1)
- MTERF4 (mitochondrial transcription termination factor 4)
- MUL1 (mitochondrial E3 ubiquitin protein ligase 1)
- MYL11 (myosin light chain 11)
- NECAB3 (N-terminal EF-hand calcium binding protein 3)
- NTF3 (neurotrophin 3)
- ODF1 (outer dense fiber of sperm tails 1)
- P3H4 (prolyl 3-hydroxylase family member 4 (inactive))
- PAK3 (p21 (RAC1) activated kinase 3)
- PAQR5 (progestin and adipoQ receptor family member 5)
- PCDHA5 (protocadherin alpha 5)
- PHEX (phosphate regulating endopeptidase X-linked)
- PLEKHA1 (pleckstrin homology domain containing A1)
- PMCHL1 (pro-melanin concentrating hormone like 1 (pseudogene))
- PODNL1 (podocan like 1)
- PODXL2 (podocalyxin like 2)
- POLL (DNA polymerase lambda)
- PRICKLE3 (prickle planar cell polarity protein 3)
- PRR7 (proline rich 7, synaptic)
- RAB3A (RAB3A, member RAS oncogene family)
- RASSF8 (Ras association domain family member 8)
- RDH5 (retinol dehydrogenase 5)
- RETN (resistin)
- RHOBTB2 (Rho related BTB domain containing 2)
- SCAMP5 (secretory carrier membrane protein 5)
- SERPINI2 (serpin family I member 2)
- SF3A2 (splicing factor 3a subunit 2)
- SIRT6 (sirtuin 6)
- SLC46A3 (solute carrier family 46 member 3)
- SLC9A2 (solute carrier family 9 member A2)
- SPATA2L (spermatogenesis associated 2 like)
- SREK1IP1 (SREK1 interacting protein 1)
- STUM (stum, mechanosensory transduction mediator homolog)
- TAB1 (TGF-beta activated kinase 1 (MAP3K7) binding protein 1)
- TANC2 (tetratricopeptide repeat, ankyrin repeat and coiled-coil containing 2)
- TCTN2 (tectonic family member 2)
- TINAGL1 (tubulointerstitial nephritis antigen like 1)
- TMEM212 (transmembrane protein 212)
- TRIM45 (tripartite motif containing 45)
- TRMT9B (tRNA methyltransferase 9B (putative))
- TUBA4B (tubulin alpha 4b)
- TUBG2 (tubulin gamma 2)
- TUT1 (terminal uridylyl transferase 1, U6 snRNA-specific)
- UAP1L1 (UDP-N-acetylglucosamine pyrophosphorylase 1 like 1)
- USP27X (ubiquitin specific peptidase 27 X-linked)
- USP5 (ubiquitin specific peptidase 5)
- VASP (vasodilator stimulated phosphoprotein)
- ZDHHC14 (zDHHC palmitoyltransferase 14)
- ZNF155 (zinc finger protein 155)
- ZNF253 (zinc finger protein 253)
- ZNF32 (zinc finger protein 32)
- ZNF408 (zinc finger protein 408)
- ZNF862 (zinc finger protein 862)
- ZNRF4 (zinc and ring finger 4)
